# CRCGN016_MCF10A.TP53.M_24H:M23

Organism: Homo sapiens
Source: Harmonizome dataset Carcinogenome Chemical Perturbation Carcinogenicity Signatures
Set type: small molecule perturbation
Association: gene-small molecule perturbation associations by differential expression of gene following small molecule perturbation
Measurement: gene expression by L1000 assay

dimetridazole 32.79 um perturbation at 24 h in MCF10A.TP53.M (Carcinogenome)

Increased expression (18):
NR3C1, EAPP, RPL39L, CNRIP1, SLC1A4, ZNF586, STX1A, AGR2, CCNE2, SPTSSA, NFATC3, HBB, HBA1, CASP7, PFDN1, ZNF134, EIF4EBP1, TIMM22

Decreased expression (7):
DHRS7, KIF14, PPIC, XPNPEP1, LPGAT1, PDPN, CLIC4
